Gene list: nizatidine-6305
Species: Homo sapiens
Database: Harmonizome dataset CMAP Signatures of Differentially Expressed Genes for Small Molecules
Set type: small molecule perturbation
Association: gene-small molecule associations by differential expression of gene following small molecule perturbation
Measurement: gene expression by microarray

Increased expression (100):
- ATP2C2 (ATPase secretory pathway Ca2+ transporting 2)
- TTC9 (tetratricopeptide repeat domain 9)
- NTNG1 (netrin G1)
- AMDHD2 (amidohydrolase domain containing 2)
- PAIP2B (poly(A) binding protein interacting protein 2B)
- CST4 (cystatin S)
- PTPN21 (protein tyrosine phosphatase non-receptor type 21)
- EPHX2 (epoxide hydrolase 2)
- NPEPL1 (aminopeptidase like 1)
- VPS13D (vacuolar protein sorting 13 homolog D)
- TEP1 (telomerase associated protein 1)
- CRTC1 (CREB regulated transcription coactivator 1)
- MTUS1 (microtubule associated scaffold protein 1)
- PRKCA (protein kinase C alpha)
- ACSS3 (acyl-CoA synthetase short chain family member 3)
- ADTRP (androgen dependent TFPI regulating protein)
- ALOX12 (arachidonate 12-lipoxygenase, 12S type)
- HMG20B (high mobility group 20B)
- SIRT5 (sirtuin 5)
- MAP7 (microtubule associated protein 7)
- SNAPC4 (small nuclear RNA activating complex polypeptide 4)
- PURA (purine rich element binding protein A)
- PDLIM4 (PDZ and LIM domain 4)
- RABGAP1L (RAB GTPase activating protein 1 like)
- FGL1 (fibrinogen like 1)
- KIF1A (kinesin family member 1A)
- CBLIF (cobalamin binding intrinsic factor)
- OVGP1 (oviductal glycoprotein 1)
- PATJ (PATJ crumbs cell polarity complex component)
- ASIC1 (acid sensing ion channel subunit 1)
- TP53I11 (tumor protein p53 inducible protein 11)
- NEURL1 (neuralized E3 ubiquitin protein ligase 1)
- SRSF1 (serine and arginine rich splicing factor 1)
- AP1S1 (adaptor related protein complex 1 subunit sigma 1)
- PIDD1 (p53-induced death domain protein 1)
- KPNA5 (karyopherin subunit alpha 5)
- PLD3 (phospholipase D family member 3)
- SPAM1 (sperm adhesion molecule 1)
- ZHX3 (zinc fingers and homeoboxes 3)
- MEGF6 (multiple EGF like domains 6)
- PLCH1 (phospholipase C eta 1)
- STAG3 (STAG3 cohesin complex component)
- SRD5A2 (steroid 5 alpha-reductase 2)
- PTGIS (prostaglandin I2 synthase)
- MYH14 (myosin heavy chain 14)
- TK2 (thymidine kinase 2)
- EDAR (ectodysplasin A receptor)
- PLIN2 (perilipin 2)
- DMD (dystrophin)
- METTL25B (methyltransferase like 25B)
- TTC12 (tetratricopeptide repeat domain 12)
- SOS2 (SOS Ras/Rho guanine nucleotide exchange factor 2)
- RAPGEFL1 (Rap guanine nucleotide exchange factor like 1)
- GRIK5 (glutamate ionotropic receptor kainate type subunit 5)
- SLC16A6 (solute carrier family 16 member 6)
- KCNAB1 (potassium voltage-gated channel subfamily A regulatory beta subunit 1)
- NINJ1 (ninjurin 1)
- LOC257152
- GATA2 (GATA binding protein 2)
- RGS12 (regulator of G protein signaling 12)
- RNF39 (ring finger protein 39)
- MFNG (MFNG O-fucosylpeptide 3-beta-N-acetylglucosaminyltransferase)
- RANBP1 (RAN binding protein 1)
- KCNMB4 (potassium calcium-activated channel subfamily M regulatory beta subunit 4)
- PRF1 (perforin 1)
- STX2 (syntaxin 2)
- FGF5 (fibroblast growth factor 5)
- DDX3X (DEAD-box helicase 3 X-linked)
- NPHS2 (NPHS2 stomatin family member, podocin)
- MTHFR (methylenetetrahydrofolate reductase)
- DTNA (dystrobrevin alpha)
- MED28 (mediator complex subunit 28)
- ALDH3B1 (aldehyde dehydrogenase 3 family member B1)
- LY6D (lymphocyte antigen 6 family member D)
- CSHL1 (chorionic somatomammotropin hormone like 1)
- HEMK1 (HemK methyltransferase 1, mitochondrial release factors N(5)-glutamine)
- IKBKB (inhibitor of nuclear factor kappa B kinase subunit beta)
- KRT32 (keratin 32)
- VWA5A (von Willebrand factor A domain containing 5A)
- SLC11A1 (solute carrier family 11 member 1)
- CUL9 (cullin 9)
- DVL2 (dishevelled segment polarity protein 2)
- PPFIA3 (PPFI scaffold protein A3)
- CYP2J2 (cytochrome P450 family 2 subfamily J member 2)
- USP19 (ubiquitin specific peptidase 19)
- STK17B (serine/threonine kinase 17b)
- ANXA10 (annexin A10)
- FGFR1 (fibroblast growth factor receptor 1)
- ACP3 (acid phosphatase 3)
- LGALS8 (galectin 8)
- YY2 (YY2 transcription factor)
- MUC1 (mucin 1, cell surface associated)
- PKP4 (plakophilin 4)
- CHRNA10 (cholinergic receptor nicotinic alpha 10 subunit)
- DRD2 (dopamine receptor D2)
- KLHL28 (kelch like family member 28)
- NFATC3 (nuclear factor of activated T cells 3)
- PLA2G3 (phospholipase A2 group III)
- CEP162 (centrosomal protein 162)
- EDIL3 (EGF like and discoidin domains 3)

Decreased expression (98):
NAPG TPRA1 PLCD1 PDE12 ACTG2 BRIX1 ELAVL2 GLCE GPR176 GALE ARHGAP12 SLITRK5 MAGEF1 ZNF350 SLC1A5 KLC2 DET1 KIF18A MYL9 LY6G5C BEX1 PDGFRL PCSK7 IGSF3 AFAP1
KDM4D CRYBA2 RNH1 TSKU GPRASP1 TIMM50 RAB8B B4GALNT1 PLEKHA2 GUCY1A1 SETBP1 ZNF552 ZNF165 ADGRG2 FMO4 DSPP ZNF324 ZNF197 PACS1 ZDHHC14 CWC25 PCDHGB5 EOGT PALMD POM121
UROS COX7A2L ONECUT2 NPM3 TOP6BL ZNF408 IFIT2 AZI2 SYNPO BCCIP CHMP6 FER XAB2 CRYBB2P1 NRTN MICALL2 INF2 ZNF816 DCAF17 TRPV1 KCNN4 RASA2 MUC7 LOC730101 ECM1
PRPH PLCB3 ZNF675 SENP2 STEEP1 HDAC5 SERPINH1 CRIP2 CCZ1B LNPEP ZBTB10 H3C2 SLC17A5 SLC1A3 OR7E156P TPK1 RECQL4 PTPN13 GDAP1 LIMS2 ORAI3 GLDC GNG7
